Screen: Cell-essential genes in OE21
Species: Homo sapiens
Database: BioGRID ORCS
Description: To identify gene hits at an FDR < 0.05, ORCS estimated FDRs for the CERES Avana dataset using customized gold-standard positive and negative sets of genes. The custom positive set included genes essential in at least 90% of cell lines in both the CERES Avana dataset (PMID:29083409) and the 10 lines included in Bertomeu et al. (PMID:29038160). The custom negative set included genes essential in zero cell lines from one of the two datasets and in <=10% of the other dataset.
Cells: OE21 (Esophageal Cancer Cell Line)
Setup: Timecourse, 21 Days
Phenotype: cell proliferation
Library: Avana (CRISPRn, knockout, Cas9)
Format: Pool, negative selection
Genes scored: 17670
Analysis: CERES
Hit criterion: Score.2 (FDR) < 0.05
Study: Meyers RM (2017), PMID 29083409

Hits (2060):
TBC1D3C, SNRNP200, POLR2L, AIRIM, PSMA1, EEF2, RACK1, TRMT112, PSMB3, RAN, BUB3, MAK16, PSMD7, CDC123, CCT3, MYC, RPL23, SS18L2, PSMA6, PRPF19, VPS25, SNRPD1, RPL37, ATP6V1B2, EIF2S1,
KIF11, RPL12, KPNB1, GINS2, ETF1, POLR1C, PHF5A, PSMB6, CDC45, DPAGT1, MASTL, SARS1, LUC7L3, SMU1, VCP, CCT4, FARSB, DDB1, YARS1, CLTC, WDR82, CHAF1B, PSMA2, SNRPF, PSMD14,
UTP4, SF3B4, ATP6V0C, LSM2, RFC3, POLR2B, SF3A1, MMS22L, RPS13, EIF3A, LYRM4, PCNA, ANKLE2, PSMA3, RPS29, ATP6V1F, RPS20, CDK1, RPP21, PDRG1, WEE1, NIP7, PAFAH1B1, MIS18A, SF3A2,
UTP15, POLR3A, SNRPA1, PSMB5, PUF60, POLR2I, XAB2, WDR43, POLD3, PSMD3, PRPF8, RRM1, ZPR1, TIMM10, PFDN2, RNGTT, NARS1, RPL4, PELP1, PRPF31, RPS3, TBC1D3H, CDC27, DDX49, RPS9,
RPL27A, RPL18, TCP1, RPL32, RNPC3, RUVBL2, SFPQ, SF3B3, SPC24, XPO1, SNRPB, CIAO1, THAP1, SF1, TARS1, DBR1, SRSF2, CDK7, ELOB, RPS11, NUP43, PSMD6, MAD2L2, NEDD1, RPL11,
LRR1, POLE2, POLR3H, SYS1, POLR1A, PRELID1, DDX10, SAE1, SUPT6H, AARS1, RRM2, ATP6V0B, EIF3G, BIRC5, COPB2, RPL14, ATP1A1, CDC5L, DYNLRB1, TOP2A, RSL24D1, SRBD1, TXNL4A, WDR18, PSMA5,
CLNS1A, RPA2, RPS16, NELFB, NUDT21, SNAPC5, DDX56, DTL, HAUS1, CDCA8, BUB1B, GPN2, GINS1, FAU, POP5, POLR2J, DTYMK, RPS15A, CSNK2B, CDC16, COPG1, UBTF, UBE2N, RFC2, SOD1,
RPP40, POLR3K, RPLP2, PCBP2, RPL10A, KARS1, PPP1R8, NEDD8, FBL, PMPCA, SNRPD2, CFAP298, SEC61A1, PDCD2, PKMYT1, DNAJC9, LONP1, COPA, NCAPG, RPL19, HAUS5, DONSON, CDC20, ALG11, TRIAP1,
SNAPC1, RPL24, WDR7, RPL3, INTS11, ESPL1, SNU13, TIMELESS, MARS2, PPWD1, HNRNPK, HNRNPH1, COPB1, ATP2A2, CENPW, SF3B5, ATP6V1A, BRF2, EIF4A1, POLR2D, PSMA7, RPL8, RABGGTA, POLR2E, MTREX,
SAP30BP, PSMB4, SEC13, UBL5, SLC39A7, U2AF2, MED11, RBM48, PAK1IP1, ARMC7, PSMD13, U2AF1, TRNT1, RPS6, AFG2B, LSM8, DUT, ZMAT2, CRKL, SENP6, MMS19, GSPT1, DHX37, RPL27, MTOR,
SRP14, NSF, CIAO3, WBP11, DHX8, TRAPPC4, RBM25, RPA1, SDE2, MTBP, SNRNP25, MED8, CHMP6, RBM22, ARL2, BYSL, SBDS, RPS25, UBR4, PLK1, TAMM41, CPSF1, CARS1, MCM6, INTS9,
QARS1, UBE2M, POLR3B, RPL7, RPL17, FEN1, YJU2, METTL1, PPP1R12A, NOL10, BUD31, RPAIN, SF3B1, URB1, IMP4, PSMC3, OSGEP, PRPF38A, PPA1, WDR55, PSMC5, CNOT3, CENATAC, ZMAT5, MCM2,
CDC23, PSMD4, MRTO4, DHDDS, RPL9, POLR2A, ELP6, TRAPPC3, RPL18A, RUVBL1, RBM14, CWC22, SNW1, RAD9A, ECD, HYOU1, XRCC6, GTPBP4, MED30, CHEK1, ACTR2, PRC1, PWP2, HSPE1, ANAPC11,
TUBGCP2, EIF3CL, DDX55, DNAJC17, RRP12, EIF3M, CKAP5, NCBP2, SPOUT1, CDAN1, PTPN23, TUBG1, EIF4A3, YARS2, SSU72, RPS24, NMT1, XPO5, HDAC3, INTS3, AURKB, TSR1, CPSF4, IPO9, RPP30,
GGPS1, EIF3I, PCBP1, RPLP0, FNTB, WDR5, SAP18, PRPF6, OIP5, GEMIN5, GUK1, USP36, NOC3L, ZNHIT2, USP5, ALDOA, RPS17, RPL5, SRSF3, DDX42, ALG2, ACTL6A, ISCU, MED17, TNPO3,
GTF2A2, RPS28, RCC1, TOMM22, MRPL21, MED26, NUP85, VHL, RPL31, LTO1, DYNC1I2, ATP6V1G1, SBNO1, DYNC1H1, DDX41, MCM5, TAF1C, SPC25, ECT2, POLR1H, SNAPC3, RABGGTB, ELP3, GTF3A, PSMC6,
TTC27, WDR74, IK, DDX54, PPP4C, TRAPPC1, H3C15, PSMA4, CHERP, NOP2, RACGAP1, NOP16, WDR77, RSL1D1, TBCB, TUT1, LSM3, CHMP5, MARS1, TRRAP, DHX33, CLP1, POLE, INTS4, THOC7,
HEATR1, SASS6, TARDBP, PRMT5, BRD4, EFTUD2, DAD1, FCF1, PDCD11, ARIH1, RPS19, SF3A3, EIF3E, ERH, NCBP1, ILF3, CMTR1, DHPS, ZBTB11, SNRNP27, PMF1, RPTOR, ROMO1, MDN1, CHMP2A,
UBA2, DPH3, MRPS21, NACA, NOL9, CTCF, EIF3D, NAT10, PRPF38B, TINF2, PAM16, ELP5, SNRNP40, CENPK, RPL37A, RPP14, NOB1, SON, EIF3B, RAE1, ELL, RIOK2, WDR12, TSG101, CCND1,
HSPA9, VPS18, IMP3, HNRNPM, PFDN6, SSRP1, RPL23A, NHLRC2, NRDE2, POLR2C, DNM2, CENPN, ABCE1, SMARCB1, GPN1, COPS3, GPN3, NCAPD3, NOC4L, RFC5, SRSF7, ALG1, RPS27A, NIFK, SNRPE,
POLR1B, EXOSC4, CDIPT, CCT2, EARS2, COPS4, DHX15, NXT1, SLU7, RPL35, VMA22, COPS6, HNRNPC, METTL14, ANAPC4, GRB2, BUD23, PTPMT1, TPR, MRPL43, GPS1, RPL38, NUF2, GAPDH, CPSF3,
IPO11, FOXD4, YRDC, FBXO5, NOP58, YJU2B, EIF2B3, EIF2B2, SNRPC, POLR2G, CHD4, POLR1E, BRIX1, PFN1, MRPL10, RPE, CNIH4, LETM1, UPF1, PPP1R10, ORC6, PPAN, NLE1, CRCP, CCNA2,
EXOSC8, GNB1L, CCAR1, SRP54, YKT6, RPN1, AFG3L2, RPL13, RBM39, TXN, RPS8, MRPL33, HINFP, PAXBP1, CSE1L, SRSF11, RBBP6, NXF1, RTCB, EIF1AD, CDK9, SRSF1, LARS2, DMAP1, AK6,
ANAPC2, INTS6, INCENP, PPP2CA, ILF2, NDOR1, RPS12, MYBL2, ELP1, PELO, INTS1, HSPA14, FDXR, RBBP5, MRPL16, WDR75, ZNF830, PABPN1, SHQ1, URI1, SRRM1, EIF5, EEF1A1, RPS18, BANF1,
IARS1, PHB1, PCID2, PRIM1, NAA15, RPA3, TOP3A, SART3, PGS1, SEH1L, ANKRD20A2P, VARS1, NUP205, CIAPIN1, ALG14, RAD21, TPX2, SMC3, PABPC1, SNAPC2, GEMIN6, NDC1, WDHD1, TMA16, DCTN5,
CSTF1, RBM28, TUBB, NAE1, RFT1, LSM7, SNF8, ADAR, NAA50, SNUPN, PSMB2, CHMP4B, RBBP4, CHCHD4, SLC7A6OS, RPAP1, ST20-MTHFS, CHAF1A, SMC2, SNAP23, KRR1, KIN, UTP20, PRPF40A, MAX,
RRS1, KTI12, PSMG4, CDK6, MCM7, RPS14, CAPZB, RARS2, IARS2, EXOSC6, MCM4, TMED7, DDX19A, TXNRD1, PMPCB, CPSF2, VPS51, TTC4, CCNH, WNK1, COPS5, NRBP1, SLC35A1, SF3B2, DDX23,
ISY1, GARS1, NOP9, PSMD11, NUS1, SYF2, PRMT1, NMD3, NUP133, SACM1L, PSMC1, SARS2, NDC80, RPL7A, ABCF1, TONSL, MED6, NOP56, UFD1, MRPL12, ERCC2, XRN1, TAF6, CDC40, EXOSC5,
MNAT1, RBM19, EIF4B, RNMT, SNRNP70, SEC61G, PI4KA, TANGO6, CDC37, CNOT1, GET1, TRPM7, CHORDC1, NUP93, PPIL4, CYCS, CRNKL1, PRKRIP1, GINS4, TOMM40, ARCN1, AARS2, POLR2F, NPLOC4, TUBGCP5,
XRN2, SCFD1, PPP1R2, TBCC, PSMD1, GTF2H4, PPP2R1A, UBR5, CSTF3, CDT1, TRAPPC8, HARS1, GET3, MIS18BP1, PPIL1, ZNF207, BCLAF1, ATR, GTF2E1, MRPL39, RPL36AL, MRPL57, EIF3F, POLR3F, ACTR8,
NFS1, NOTCH2NLA, HNRNPU, LSM4, CENPA, HSPA5, MRPS11, CMPK1, PHB2, MPHOSPH10, SUPV3L1, CDC7, USPL1, RPS23, VMP1, PRPF3, FARS2, PSMB7, IPO13, DHX16, NOP10, SNRNP35, MRPS23, WDR1, CUL1,
RBM8A, PLK4, RMP64, CIAO2B, GINS3, UQCRH, TOPBP1, SNIP1, UBE2L3, GTF2B, RIOK1, FAM25G, KCMF1, PSMD2, ELP2, NVL, KDM2A, GMPPB, SCAP, PKM, VPS13D, WDR3, AURKA, IPO7, KANSL3,
RANGAP1, PYROXD1, EIF5A, RPS3A, RPS15, GNL2, UTP18, CDC42, RBBP8, STRIP1, TARS2, DCTN6, METTL16, POLR2H, RPL15, CEP43, MTPAP, WWTR1, PPARGC1B, SNRPG, COP1, AFG2A, DARS1, TTI2, HAUS6,
MFN2, H2BC11, PPA2, UFM1, EIF4G2, DNAJC11, EIF3H, PPP1R11, TBCA, DDOST, CUL2, EFL1, RPS2, SMG6, HSPD1, RBM17, CTDP1, KATNB1, HYPK, UTP3, NELFA, SUPT16H, RPL36, TOP1, ILK,
WARS1, SPCS3, CINP, NFYC, MRPS6, BMS1, TTF2, NPAT, MRPS5, SUPT5H, KIF23, COASY, SIN3A, ACTR6, PGAM1, EIF6, AQR, COG3, RPN2, INTS5, NUDC, RRP7A, EBNA1BP2, PCF11, SOD2,
ARPC4, ICE2, PPP6C, SETDB1, SMG1, TRAPPC11, TUBGCP4, RPL26, SNRPB2, NRF1, CCDC86, POLR3E, TAF5, SLC2A1, MCM3, NOL6, POLR1F, UBE2D3, MED9, CCT8, TSPYL5, SMN2, TPT1, CCDC174, NUP88,
SRP68, NAPA, TPI1, OSTC, TEX10, MRPL14, VMA12, UBE2I, IRF2, COPS8, NHP2, KLC2, RTTN, SRP72, RPRD1B, RRN3, CAP1, PGD, CAPRIN1, DNAAF10, ADSL, MAT2A, MEPCE, GEMIN4, MRPL45,
CEBPZ, ZNHIT3, STRAP, EXOSC2, PTCD3, TTK, POLR3C, UBE2G2, PDAP1, MED22, NCAPH2, ZNF574, TICAM2, TUBA1C, U2SURP, MOCS3, POLR2K, ZBTB35, USP8, EEF1G, FAM86B1, CACTIN, CCNK, SGF29, METAP2,
TFDP1, DOHH, EPRS1, RPL34, AP2S1, MVK, HUS1, TSEN54, CENPH, FMC1-LUC7L2, CTNNBL1, CFL1, MRPL38, VRK1, ATP5F1B, PPP1R15B, MRPS24, EIF2B1, EXOSC10, PIK3C3, CDK11A, DDX18, CDC6, MAU2, THG1L,
MCM3AP, H2BC14, TAF8, JAZF1, TP53RK, YEATS4, SKP2, DDX24, NSA2, TBCD, MED18, RPLP1, UBA5, TDP2, POLD1, BANP, VPS33A, FTSJ3, NUCLEOLIN, RBMXL1, RMI1, RIC1, RPF1, NUTF2, ANKRD49,
NOL7, MRPL4, DENR, EIF4E, HNRNPL, ALG1L1P, TIMM13, PPIH, EIF2B4, KRI1, CDK2, TRAIP, PSMG3, ANAPC1, TBL3, PHAX, HMGCS1, TRAPPC5, MED1, SURF6, ARHGEF7, DDX47, MRPS12, LARS1, SMNDC1,
RPS7, FARSA, URM1, TAF10, HAUS4, TKT, WDR46, DDX20, RPAP2, GGTLC2, ATP6V1E1, CTU2, COPE, NDUFAB1, BRF1, ZNF559, FAF2, UBA3, SYMPK, GMPS, LSM6, PREB, HGS, TTC1, PES1,
NOL12, NOM1, KIF18A, CHMP7, UPF2, STIL, DR1, MAD2L1, HARS2, RPL6, TLN1, MRPL15, PC, SLC25A26, QRSL1, MRPS16, TAF7, METTL3, SRFBP1, PSMC2, CHCHD1, POLG, RAB5C, CCNB1, GOSR2,
MRPL27, KRABD5, TWNK, SPTSSA, NCKAP1, NSMCE1, ZC3H8, PSMD12, TGFBRAP1, MRPS18B, OR4F4, PARS2, VIRMA, HSCB, DNM1L, NAA20, RBSN, BIRC2, NOLC1, NUBP2, GTF3C6, MCMBP, THOC3, RPL28, NUP160,
PRORP, CENPE, RAC1, GFM1, USP7, MRPS14, TMEM258, TERF2, MRPS27, SAP130, BUD13, THOC5, TIMM9, MRPS10, PTPA, DDX51, DOLK, TUBB4B, POTEG, OTOP1, SARNP, RNF8, FAM32A, TIMM17A, IFITM3,
HSD17B12, EXOSC7, GNL3, RPF2, MRPS7, TCOF1, NR2C2AP, ACIN1, TOMM20, DCTN2, H2AX, AKIRIN2, ENO1, MLST8, SNRPD3, YAE1, CCT5, MRPL2, AHCY, THAP11, ADAT3, DIS3, ATP5F1D, RAD51D, GTF2H1,
TFIP11, PSMG2, IFITM2, GRWD1, SACK1D, TRAF2, KIF2C, PNPT1, SRSF10, DDX5, LINC03124, ZCRB1, BOP1, TIMM44, PWP1, MED4, DHFR, GTF2A1, SMC4, TMSB10, MRPL53, FOXK1, LRRC37A3, RCC1L, DPY19L2,
CTPS1, AP2M1, NUDCD3, CDCA5, GTF2E2, RAD51, SF3B6, TACC3, VPS28, REXO2, NIPBL, NCAPG2, C9orf78, POU5F1B, ACTR10, PLRG1, NAA25, NUP98, NFE2L2, RUMY2, SUMO2, ATP6V1C1, ACTB, TEDC1, COPZ1,
OST4, MRPS35, MRPL46, LARP1, COQ4, NUP62, SRP19, DICER1, MRPL18, ATL2, SPCS2, AAMP, GFER, NCOA4, TICRR, TADA3, SERBP1, TSEN2, ZNHIT6, HEMK2, VARS2, DHX29, WDR24, SMARCE1, TTI1,
MFAP1, MRPL49, ANLN, NDUFS5, PRELID3B, HOXD13, ARPC3, SRSF6, THOC1, SETD2, MYBBP1A, YBX1, POLRMT, DDX59, RTF1, ATRIP, SGO1, EFR3A, UTP23, TFRC, PLA2G10, KIF18B, LCE1C, TIPIN, PPRC1,
SKIC8, ELAC2, HAUS3, WDR83, MRPL17, MED7, PPP2R3C, PSMC4, CEP131, TRIP13, H2BC13, SNAPC4, PABIR1, SDAD1, TMED2, MRPL32, DNAJA3, FNTA, ATP5ME, RRP1, PHKG1, INTS7, VPS37A, GEMIN7, OR4N2,
RBAK-RBAKDN, POP1, ARFRP1, PSMG1, INTS8, TFAM, RNASEH2C, RAB10, TELO2, SEM1, TRIB1, MRE11, DRAP1, AQP7, THAP12, RPSA, SKA3, PSME1, TMEM127, SPDYE1, CENPT, POLD2, ERBB3, ZNG1B, MRPL36,
SMG5, CDC73, PSMB1, PRPF4, ATP5F1E, PPIE, TUBGCP3, MZT1, TUBGCP6, INS, PAF1, PSMD8, AHCTF1, GBF1, PDE12, FIP1L1, UBA52, MRPS22, MIOS, ARMC5, DNAJC8, SCD, STAT5A, UBAP1, CPSF6,
COA7, ISCA2, BORA, ACTG1, RPUSD4, UBC, BIRC6, HNRNPF, MRPL34, MRPL13, H2BC4, NCAPD2, ITGB7, BDP1, PRRC2A, LTV1, PNKP, RGPD6, COPS2, TNNT2, HJURP, MIS12, UTP11, GRK2, PAXIP1,
LSM11, CHTF8, TAF1D, NUP107, ATXN7L3, ANAPC5, SEC63, CLSPN, MRPL41, SMARCA4, EXOSC3, ZBTB17, SETD1A, MRPL55, ZFP36L1, UQCRC2, MIDN, NDUFB9, KRTAP5-7, HMGN2, BARD1, MRPS18A, TRMT61A, TOE1, CTR9,
CRLS1, MED19, WTAP, CXXC1, RPL41, CHMP1A, RPS27, MRPL23, SPATA31A6, ATP5F1C, VPS41, RAB7A, NCAPH, MED28, HSPE1-MOB4, ESF1, WDR25, NUP155, TAF2, CD2BP2, TADA2A, RPAP3, CSNK1A1, UNC50, RNPS1,
DPH5, MRPS34, ATP5MG, COX7C, ZWINT, RTF2, H2BC6, ADAT2, WDR4, RPS5, DHX36, ORC1, DET1, BCL2L1, POLG2, NUP214, POLA2, SRPRA, ZC3H18, BRK1, COX17, DCPS, TM2D1, ANKRD11, NBEAL1,
NOC2L, NUPR2, GRPEL1, C1D, ZRANB2, LIN54, DPH6, GTF3C2, ZW10, DDX46, ATP6V1D, MRPS9, KAT8, INTS2, LRRC37B, SMARCA5, HSF1, AASDHPPT, TFAP4, TM2D3, RNF168, POLR3D, RAD17, BRCA2, AGAP6,
SRCAP, EEF1B2, STRN, CWF19L2, LRPPRC, MGA, TIPRL, DHFR2, NKAPD1, TRMT5, ZSCAN20, ARID2, NUBP1, RFC4, KRTAP5-9, PYM1, ZCCHC9, ATP5MF, TEN1, ZNF236, UROD, ACTR1A, RARS1, KAT5, SLC35B1,
NELFCD, MRPS2, RCL1, C19orf53, STX5, ACTR1B, FDPS, ARRB1, NSUN4, RPUSD3, DDX21, EEF2KMT, ETFB, STK40, LIG3, CWC27, HIRA, RNF14, BRD2, TUBE1, NAF1, ZFP69B, PLEKHG3, KDM8, MRPL54,
TFB2M, YY1, GMNN, TGS1, GALP, DNLZ, NOP53, MRPS18C, NRDC, CCNL1, MVD, PA2G4, TM9SF2, NUP153, GTF2F2, GTF3C5, PSTK, EXOC1, SPDYE2, SFSWAP, SART1, VPS45, NOL8, SUGP1, DDX27,
PCNX3, HAUS8, WAC, CDK12, TYMS, GLE1, EXOC4, METTL17, PPIA, SPDL1, CMIP, HAMP, MBTPS1, BUB1, H3C11, ZNF492, RNF40, LIMS1, CEP135, DDX6, WDR70, H3C13, ERCC3, LSM5, ANAPC13,
CTU1, KLHL11, ICE1, ACO2, URB2, FXN, ZNF511, SLC25A10, DPH2, RPL7L1, SRPRB, TM2D2, TIMM29, PPP1CA, CAND1, TMED8, DPH1, TEKT2, RPS21, 729574, METAP1, SRRM4, RGP1, MSTO1, ATP6V0E1,
LSG1, H2AC4, EDAR, E2F4, GOLGA6A, AATF, ATP5PB, FOXD4L6, PPP1R7, NOP14, BRMS1, NBPF3, H2AC20, NDUFA2, CWC25, ARGLU1, DNTTIP2, CTDSPL2, NUCB1, DDX1, MTG2, ESS2, CFDP1, MED10, GAR1,
PTCD1, TSEN34, REV3L, ARPC2, FERMT1, H2BC3, NPIPA1, POP4, MRPL28, H3-3A, ZNF407, COX11, DIRAS3, GSTT2B, MIPEP, UQCRQ, YTHDC1, MRPL9, SLBP, RPL17-C18orf32, NFYB, FRG2, TRIP6, H2AC12, PTPN11,
CEP192, DHX9, MAPRE1, NUP35, LAMTOR3, GOLGA8K, TXNL4B, SLC3A2, WARS2, LCMT1, RAD51C, NDUFA8, MOG, MED21, GRSF1, YEATS2, WRAP73, HMGB1, SUGT1, SEPSECS, TIMM23, NUP54, EIF4G1, MICOS10, SLC25A28,
PSD4, LRWD1, VPS52, COX15, NOL11, MPP3, FLII, BRAT1, ATF4, GAK, CBX1, MRPL35, ZBTB7A, TUBB8, GJA3, CCT6A, EIF5B, EXOC7, ATG2A, DPY30, PRDM10, CPOX, MED20, EXOC3, UFL1,
PUM1, EEFSEC, MRPL3, PIP5K1A, NDUFAF8, EWSR1, DDX11, CHGA, GLRX3, MST1, XRCC5, HMGA1, ERAL1, RRP15, RINT1, SPTLC1, KMT2B, MRM2, GTF2H2C, ALG8, LAMTOR2, OLFML3, ZNG1C, EPN3, RNF4,
ANAPC15, ELOA3BP, OR1J1, CENPC, SLC7A5, ANKS6, SLC35B2, GLRX5, MRPS31, DERL1, HLA-C, AAAS, CHMP3, MED29, XYLT2, TMCO6, MDC1, CASTOR3P, CASC3, EDF1, HMGCR, RNF20, MCL1, PDE4DIP, LST1,
USP37, TEDC2, GET4, NPM3, PXN, LENG8, NSMCE3, GCN1, SAMD4B, CTDNEP1, EIF3L, CCDC59, GLMN, COG7, ORC3, VPS8, WDR33, RBX1, ZFC3H1, COX5B, ALYREF, MRPL19, PTK2, ATG9A, GSDMA,
CFLAR, GPATCH1, ITGB1, UQCC1, GTF3C4, AGAP5, RSRC2, ORC5, SDHD, SYT1, MARK2, TFB1M, COX5A, H2AC18, CYC1, TMEM82, HNRNPR, BRCA1, UQCRFS1, ZNF317, SP2, CACNB3, CLPB, SMURF1, RBM15,
MRPS26, RBM33, RRP9, STX18, KRTCAP2, ANKRD17, XRCC3, MBTD1, RBM4, SLC25A3, HMBS, ACHE, CNOT9, COG1, RICTOR, STT3A, ENSA, VPS29, SPRTN, SRRT, FECH, EXOSC9, STARD7, MYADM, MRPL48,
DIAPH3, CENPS, DBF4, PIK3R4, MTRNR2L8, ARF1, CSDE1, MTCH2, SDHAF2, NOPCHAP1, COIL, SMC5, TRA2B, RASGRP2, SLC39A10, KRTAP4-2, FANCM, PCDHA4, VPS35, FADD, ARF6, UBA6, RNF5, CEP68, MRPL40,
TERF1, MRPS25, USP10, SEC61B, RSAD1, SEC16A, DARS2, RPS19BP1, COG2, USP19, HECTD1, OR11H1, VEZT, CARM1, NDUFB4, KANSL2, MTRNR2L1, PGPEP1, TAF6L, ELP4, TSLIG3B, CFAP20, EXOC5, JPH4, CDC42EP2,
LTB4R2, C1QTNF4, DPPA5, UGCG, OR4K1, ZZZ3, LMNA, CAMSAP2, TOR2A, COQ2, UTP25, EP400, FDX2, SSB, PIK3CA, RRAGC, PRR5-ARHGAP8, H2AC13, CHCHD2, SREK1, MRPL47, GPR61, STON1-GTF2A1L, COX19, ZNF169,
LAMTOR4, ARID3A, SSBP3, HSP90B1, BCAR1, DDX39B, USP39, CEP97, PPY, RNF181, ITGA3, OXSM, EGLN2, BEND3, ATP6V1H, SACK1H, TMCO5A, PRKRA, FGF10, RPP38, NOS1AP, CRIPTO, NDUFA11, COQ5, BAMBI,
CDC50A, ELOC, ATP5F1A, GATC, SRF, MAD2L1BP, GON4L, KNTC1, CTTN, PDCD6IP, ACLY, SSBP1, WASHC5, BCAN, DPF2, NASP, DNAJC13, FNBP4, CDCA3, HAPSTR1, DAXX, DSN1, CRACD, NFYA, PTBP1,
TAF5L, SIGLEC14, DSCR4, LURAP1, UTP6, BCAS2, RTRAF, ZNF676, PDK2, KRT10, TBC1D3B, ZNF254, FIG4, MTG1, UNC45A, NSMCE2, DCTN3, NDUFB10, KIF20A, NFRKB, CARS2, COX4I1, AURKAIP1, PNISR, GOLGA8N,
MRPL22, CNN2, NELFE, IYD, NDUFS1, PNN, RAPGEFL1, NUP42, SNRPA, OR6F1, TUBB3, TYW1B, C1QBP, ERVW-1, FRG1, RTEL1, TAF1B, RANBP2, TAF12, POLR1G, DIMT1, MTSS1, H2AZ1, TIMM22, EHMT2,
RBM42, DDA1, MRPL20, ADAM11, SCNM1, TEKT4, DHODH, PMVK, ARGFX, NDUFB3, G3BP1, CNEP1R1, COX10, ZNF816-ZNF321P, H2BC18, PSRC1, RHPN1, TBCE, NPM1, MYO1H, TIMCC, TMX2, LAMTOR1, LURAP1L, STUB1,
ZFP90, TPRKB, KCNA10, MRPL44, PPME1, PALB2, WRAP53, CHD8, H2AC6, SET, CEP152, MT2A, ISG20L2, CTSF, SKP1, IMPDH2, GPR17, CFAP97D1, FAM120A2P, WSCD2, DCLRE1B, PPIL2, PALM2AKAP2, METTL23, SLC26A8,
FAAP100, TMEM184A, IBA57, DCTN1, MED24, VPS4A, ZNF593, NDUFS2, CPNE7, DLG1, SLC7A8, UBE2O, NUDT4, PPAT, BECN1, PI4KB, EXOSC1, LIN52, TMED10, OR2T3, KIAA2013, EXT2, RABIF, ZNF468, GPATCH8,
OVGP1, CADM4, QRICH1, ZSWIM8, RIF1, NSL1, IFT70A, LARP4, TEPSIN, CNOT2
